# Mrnaseq Nes Cre Qk Cko GSE123927 1

Organism: Mus musculus
Source: Enrichr library RNAseq Automatic GEO Signatures Mouse
Set type: genes differentially expressed between conditions of a GEO RNA-seq study

Up-regulated or higher (250):
Sdcbp, Rhox4d, Gm28437, Myo9a, Pgap1, Gm14300, Slc12a7, Rpl30-ps9, Kif11, Med14, Gm5641, Hells, Sgo2a, Gli3, Idi1, 9330159F19Rik, Gm15429, Ect2, Abce1, Mov10, Slc15a2, Knl1, Rbbp8, Ubn2, Tpp2,
Tpm4, Gpsm2, Tyms, B4galnt2, mt-Atp6, Piga, Depdc1a, Gpd2, Pdgfrl, Xrn1, Smc2, G2e3, Zfp638, Ubb-ps, Fnip1, Wapl, Cnot6, Pds5a, Casp8ap2, Nfat5, Suz12, Immp1l, Spag5, Tfdp2, Lrtm3,
Zfp322a, Topbp1, Troap, Gmps, Vcan, Stoml3, Zfp148, Pclaf, Rcbtb1, Myo1b, Zfp81, Cebpg, Hprt1, Cep70, Aspm, Rffl, GM9747, Cdc25c, Dcun1d1, Prc1, Hmgn5, Cep295, Nudt4, Cip2a, Dmxl1,
Smc4, Pgk1, Mdn1, Fbxo30, Capn6, Zfp760, Arfgef1, Mtrnr2l7, Bltp1, Stag2, Zfp955b, Dhx15, Plcb4, Gm10039, Rps27rt, Mbtps2, Gm4724, Atm, Amd1, Phf6, Klk14, Erbin, Supt20, Gm6710, Arhgap11a,
Hook1, Fbn1, Zbtb20, Atad2, Arl5b, Cped1, RP23-457I3.2, Blm, Vps50, Qki, Baz1a, Acsl4, Nostrin, Kntc1, Bdp1, H1f0, Tasor2, Gm9923, N4bp2, Psme4, Bmpr1a, Cdk6, Jade1, Fancm, Atrx, Polq,
Gm28036, Bub1, Gm38317, Cop1, Hat1, Ckap2l, Dkc1, Slc35f2, Appl1, Cd69, Orc2, Cep43, Anln, Pappa, Gabpb2, Sinhcaf, Dbf4, Ralgapa1, Eps8l1, Abhd12b, Sirt1, Smg1, Cul4b, Dek, Kpna3,
Kcnh7, Esco2, Clic4, Abcb7, Nucks1, Tmem254, Alg10, Spaca6, Cggbp1, Cep57, Slc25a32, Dtl, Wee1, Papolg, Lhx6, Ttk, Grb10, Ccdc50, Cenpf, Kat2b, Rrm1, Pde6a, Srsf10, Cbx3-ps7, Tmed2,
CT868723.1, Ccar1, Exo1, Kif14, Slc39a8, Rb1cc1, Zfp971, Tent2, Gen1, Spc25, Tbc1d8b, Creb1, Cenpe, Mdm4, Net1, Cnep1r1, Bmi1, Nup37, Trim12c, Cnksr2, Shcbp1, Hmgb1, Gm2830, Mtfr1, Paip2,
Alms1-ps1, Lrch2, Tent5c, Ankrd10, Rbpj-ps3, Mis18bp1, Atp11b, Kif20b, Phip, Mki67, Npat, Suv39h2, Cd34, Fsd1l, Pif1, Zfp871, Rfc4, Pde7a, Slc4a7, Krt19, Aph1b, Sphkap, Aftph, Ccnd2, Sypl2,
Duxbl1, Usp34, Vps13a, Casp2, Zfp975, Ccna2, Capza1, Pcf11, Sertad4, Zbed6, Aim2, Flnb, Uba6, Zfp60, Zmym5, Rif1, Gxylt1, Ttll4, Kif18a, Eif4a-ps4, Gad2, Rab8b, Papola, Dcbld2

Down-regulated or lower (250):
Pcdh8, Alk, Gm13092, Mlc1, Cbln1, Abhd4, Fkbp14, Sox9, Hmgn2-ps1, Tppp3, Gm2007, Gm20605, Hnf1a, Cacna1g, Pdgfa, Sox2, Rax, Trappc2b, Zic5, Gm11627, Nectin3, Gm12435, Irf2bpl, Gm11007, Acsbg1,
Pea15a, Itgb8, Gm6682, Sash1, Ttc9b, Gng12, Rhox4b, Slc6a11, Tceal3, Ntmt1, Rbm42, Pheta1, Btbd17, Fhl1, Pgls, Agrn, Ccl27a, Nrarp, Nim1k, Hap1, Lhx1, Gm4149, Gm17538, Lrrc4b, Trmt112-ps2,
Myh15, Bmal1, Fubp3, Gm20708, Cox8a, Ssbp4, Luzp2, Nicol1, Srebf1, Pou2f2, Romo1, Vps37d, Flt3, Hdac11, Adcyap1r1, Neu1, Mt3, Rplp2, Zic1, Sfrp2, Tenm2, Rac3, Ndn, Gm21378, Lrrn2,
Vgll2, Gm21972, Ptn, Gm10645, Rtn4rl1, mt-Atp8, Cuedc1, Ntn1, Fam177a2, Adgrb2, Sim1, Rsph9, Ccdc80, Tmem170, Ptprz1, Sox21, Haghl, Selenoh, Mfge8, Dmrtb1, Mmp28, Gm20784, Gm28900, Nwd1, Rps13,
Nkain4, Zfp703, Uqcrq, Hsd17b8, Map3k10, Gm12033, Cdk2ap1rt, B4galnt4, Agap2, Nkx2-2, Plcb3, Fabp7, Epb41l4a, Ppp2r3d, Myo9b, Pigt, Celsr1, Socs1, Myh14, Rasa3, Pparg, Gm17060, Jund, Vstm2l, Gnai2,
Ppp1r14b, Slc1a3, Rps4l, Mrpl52, Scrg1, C1qtnf5, Cspg5, Htra3, Pomc, Dynlt1-ps1, Sp9, Gm15452, Gpr17, Ier5l, Nup62cl, Tmem132a, Nkd1, Fgf6, Ntm, Znhit2, Ndufa3, Sfxn5, Ncald, Ccdc184, Slc14a2,
Ahdc1, Wnt9b, Rpl28-ps1, Lrfn3, Col2a1, Cbarp, Tmem132b, Six6, Rpl35rt, Por, Ark2c, Rpl13, Aldh1l1, Rpl36, Scd1, Unc5a, Kcne5, Pcsk1n, Irf4, Myo6, Ednrb, Ache, Pnma3, Gm4332, Rps7-ps3,
Rplp1, Ddr1, Mrps12, Phgdh, Srp14, Apcdd1, Irs4, Gm7887, Eme2, Ddah1, Gm8181, Sox14, Kcnh2, Nt5c, Zfand3, Nr5a1, Podxl2, Gm5805, Zic2, Grcc10, Ndrg2, Rps29, Chrna3, Tacc1, Duxbl1,
Vcam1, Plpp3, Pgam1-ps2, Ctss, Foxj1, Gm8325, Igfbp5, Ndufv3, Tmed2b, Tox2, Ttyh1, Tmem176b, Prelp, Tnc, Nherf1, Lrp4, Gm10443, Phox2b, Pagr1b, Gm14681, Igsf21, Mapre3, Pmfbp1, Mpl, Cntfr,
Sdk2, Zfp523, Aspscr1, Ros1, Chrna4, Nfkbil1, Acaa1a, Bmyc, Gm15368, Gm28438, Plec, Mfsd2a, Mmp9, Cox6a1, Dlgap3, P4ha3, Ndufa1, Pnma8b, Dlk1, Gm15427, Erfl, Gdpd2, Wnt3, Cdh8, Gm12338

Study: GSE123927
